Organism: Homo sapiens
Source: Enrichr library LINCS L1000 Chem Pert
Set type: genes differentially expressed after treatment with a drug or compound
Resource: https://clue.io/

Up-regulated or higher (111):
- AASS (aminoadipate-semialdehyde synthase)
- ACTL8 (actin like 8)
- ADAMTS7 (ADAM metallopeptidase with thrombospondin type 1 motif 7)
- ADH7 (alcohol dehydrogenase 7 (class IV), mu or sigma polypeptide)
- AGAP2 (ArfGAP with GTPase domain, ankyrin repeat and PH domain 2)
- AKR1B1 (aldo-keto reductase family 1 member B)
- ALDOB (aldolase, fructose-bisphosphate B)
- ALPG (alkaline phosphatase, germ cell)
- AMDHD2 (amidohydrolase domain containing 2)
- ANP32A (acidic nuclear phosphoprotein 32 family member A)
- APEH (acylaminoacyl-peptide hydrolase)
- APOC4 (apolipoprotein C4)
- APOD (apolipoprotein D)
- ARHGAP35 (Rho GTPase activating protein 35)
- ARID5B (AT-rich interaction domain 5B)
- ARMC9 (armadillo repeat containing 9)
- ASH1L (ASH1 like histone lysine methyltransferase)
- ASRGL1 (asparaginase and isoaspartyl peptidase 1)
- ATP2B3 (ATPase plasma membrane Ca2+ transporting 3)
- ATP2C2 (ATPase secretory pathway Ca2+ transporting 2)
- BAHCC1 (BAH domain and coiled-coil containing 1)
- BCLAF1 (BCL2 associated transcription factor 1)
- BRCA2 (BRCA2 DNA repair associated)
- C11orf71 (chromosome 11 open reading frame 71)
- C5 (complement C5)
- CACNG4 (calcium voltage-gated channel auxiliary subunit gamma 4)
- CACNG5 (calcium voltage-gated channel auxiliary subunit gamma 5)
- CALU (calumenin)
- CAPN10 (calpain 10)
- CARMIL1 (capping protein regulator and myosin 1 linker 1)
- CASKIN2 (CASK interacting protein 2)
- CAV2 (caveolin 2)
- CCDC59 (coiled-coil domain containing 59)
- CCHCR1 (coiled-coil alpha-helical rod protein 1)
- CCL25 (C-C motif chemokine ligand 25)
- CCL7 (C-C motif chemokine ligand 7)
- CCR9 (C-C motif chemokine receptor 9)
- CD84 (CD84 molecule)
- CDC40 (cell division cycle 40)
- CDH3 (cadherin 3)
- CEP76 (centrosomal protein 76)
- CEP97 (centrosomal protein 97)
- CFH (complement factor H)
- CHD8 (chromodomain helicase DNA binding protein 8)
- CHKB (choline kinase beta)
- CLDN11 (claudin 11)
- CLDN7 (claudin 7)
- CLN3 (CLN3 lysosomal/endosomal transmembrane protein, battenin)
- COLQ (collagen like tail subunit of asymmetric acetylcholinesterase)
- COPZ2 (coat protein complex I subunit zeta 2)
- CRB1 (crumbs cell polarity complex component 1)
- DGCR11 (DiGeorge syndrome critical region gene 11)
- DHRS12 (dehydrogenase/reductase 12)
- DHX38 (DEAH-box helicase 38)
- DNAI2 (dynein axonemal intermediate chain 2)
- DPM2 (dolichyl-phosphate mannosyltransferase subunit 2, regulatory)
- DPYSL3 (dihydropyrimidinase like 3)
- EGFR (epidermal growth factor receptor)
- EPB41L2 (erythrocyte membrane protein band 4.1 like 2)
- EPHB2 (EPH receptor B2)
- ESR1 (estrogen receptor 1)
- FAM13A (family with sequence similarity 13 member A)
- FBXL12 (F-box and leucine rich repeat protein 12)
- GABRB3 (gamma-aminobutyric acid type A receptor subunit beta3)
- GCFC2 (GC-rich sequence DNA-binding factor 2)
- GLP2R (glucagon like peptide 2 receptor)
- GNAS (GNAS complex locus)
- GPATCH8 (G-patch domain containing 8)
- GPR107 (G protein-coupled receptor 107)
- GPR137 (G protein-coupled receptor 137)
- GTF2E2 (general transcription factor IIE subunit 2)
- HACD3 (3-hydroxyacyl-CoA dehydratase 3)
- HEBP1 (heme binding protein 1)
- HEMK1 (HemK methyltransferase 1, mitochondrial release factors N(5)-glutamine)
- HLA-DOB (major histocompatibility complex, class II, DO beta)
- HLF (HLF transcription factor, PAR bZIP family member)
- HLTF (helicase like transcription factor)
- HNF4G (hepatocyte nuclear factor 4 gamma)
- HOMER2 (homer scaffold protein 2)
- IL13RA1 (interleukin 13 receptor subunit alpha 1)
- ITPR1 (inositol 1,4,5-trisphosphate receptor type 1)
- JPT2 (Jupiter microtubule associated homolog 2)
- KIF5C (kinesin family member 5C)
- L1CAM (L1 cell adhesion molecule)
- LAP3 (leucine aminopeptidase 3)
- NUSAP1 (nucleolar and spindle associated protein 1)
- PAN2 (poly(A) specific ribonuclease subunit PAN2)
- PRCP (prolylcarboxypeptidase)
- PTK2B (protein tyrosine kinase 2 beta)
- PTPRF (protein tyrosine phosphatase receptor type F)
- RAB11FIP2 (RAB11 family interacting protein 2)
- RAC2 (Rac family small GTPase 2)
- RAD50 (RAD50 double strand break repair protein)
- REEP5 (receptor accessory protein 5)
- REX1BD (required for excision 1-B domain containing)
- RNGTT (RNA guanylyltransferase and 5'-phosphatase)
- SH3BP5 (SH3 domain binding protein 5)
- SLC5A6 (solute carrier family 5 member 6)
- SMNDC1 (survival motor neuron domain containing 1)
- SORBS3 (sorbin and SH3 domain containing 3)
- STUB1 (STIP1 homology and U-box containing protein 1)
- SYNGR3 (synaptogyrin 3)
- TRPM3 (transient receptor potential cation channel subfamily M member 3)
- UBQLN2 (ubiquilin 2)
- UGCG (UDP-glucose ceramide glucosyltransferase)
- UTP14A (UTP14A small subunit processome component)
- XPO7 (exportin 7)
- ZWILCH (zwilch kinetochore protein)
- ZWINT (ZW10 interacting kinetochore protein)
- ZXDB (zinc finger X-linked duplicated B)
- ZXDC (ZXD family zinc finger C)

Down-regulated or lower (52):
ABR, ACAA1, ATP2C1, CD320, CDC16, CHAC1, COL4A3, CPM, CSGALNACT2, DOCK10, DTNB, DTX2, DYNLT3, ECPAS, EED, ENOPH1, FOXO4, FZD9, GALR2, IGF2R, INF2, INTS9, ITGB3BP, JMJD7, KIAA0319L,
KIR3DL1, LAMB4, MAP2K2, MEIS3P1, MTMR7, MYCBP2, NBR1, NCR3, NGRN, NQO2, OPRM1, OXCT1, P2RY2, PDLIM1, PPIB, PPID, PPP1R14B, PSORS1C2, PTPN13, PTPRC, RETREG2, SLC26A1, SRC, TEAD3, TMT1A,
VCP, WASHC3

Gene set: CPC013 HEPG2 6H-BRD-K18163752-10.0
